Organism: Mus musculus
Source: Enrichr library HDSigDB Mouse 2021
Set type: gene signatures collected for Huntington's disease research
Resource: https://www.hdinhd.org/

Genes (29):
- Slc38a2 (solute carrier family 38, member 2)
- Myadml2 (myeloid-associated differentiation marker-like 2)
- Tmem273 (transmembrane protein 273)
- Yipf7 (Yip1 domain family, member 7)
- Kcnk6 (potassium inwardly-rectifying channel, subfamily K, member 6)
- Tmem51 (transmembrane protein 51)
- Ugt1a9 (UDP glucuronosyltransferase 1 family, polypeptide A9)
- Fdps (farnesyl diphosphate synthetase)
- Aicda (activation-induced cytidine deaminase)
- Neat1 (nuclear paraspeckle assembly transcript 1 (non-protein coding))
- mt-Nd5 (NADH dehydrogenase 5, mitochondrial)
- Tpcn1 (two pore channel 1)
- Hp (haptoglobin)
- Hnrnpdl (heterogeneous nuclear ribonucleoprotein D-like)
- Arhgef2 (Rho/Rac guanine nucleotide exchange factor 2)
- Igf1 (insulin-like growth factor 1)
- Dusp1 (dual specificity phosphatase 1)
- mt-Nd4l (NADH dehydrogenase 4L, mitochondrial)
- Tfrc (transferrin receptor)
- Fos (Fos proto-oncogene, AP-1 transcription factor subunit)
- Clk1 (CDC-like kinase 1)
- Cpe (carboxypeptidase E)
- Apoe (apolipoprotein E)
- Bcl6 (B cell leukemia/lymphoma 6)
- Dnajc6 (DnaJ heat shock protein family (Hsp40) member C6)
- Lipa (lipase A, lysosomal acid type)
- Csf1r (colony stimulating factor 1 receptor)
- Slc11a1 (solute carrier family 11 (proton-coupled divalent metal ion transporters), member 1)
- Srpk3 (serine/arginine-rich protein specific kinase 3)

Gene list: Genes Up-Regulated In ESdM Microglia Vs Primary Microglia PMID23832717
Study: PMID:23832717
